Organism: Homo sapiens
Source: Enrichr library RNAseq Automatic GEO Signatures Human
Set type: genes differentially expressed between conditions of a GEO RNA-seq study

Up-regulated or higher (250):
C1QTNF1, CMB9-22P13.1, PEAK3, SHISA9, CHDH, PLOD3, ZNF414, SMURF2, BMP3, DIAPH2, RP11-483G21.3, MLIP, NEK5, RP11-849H4.2, AC005752.10, CGNL1, FAM114A1, GSTZ1, CNTROB, SALL4, BSPRY, SYNJ2BP-COX16, SLITRK2, TNFRSF9, OPRM1,
RP11-1016B18.1, IQANK1, IFT22, PRR27, SPNS1, RPL12P38, TRIM72, JUN, CPB1, GLB1L, GDF6, VENTX, RP11-350G24.2, PKD2L2, GHR, EMX2, GPR83, FSD1, AP003068.18, NUGGC, TSPAN10, RP11-467J12.4, SAMD15, GRK4, PAIP2B,
FKBP10, CCL22, PAPLN, PROSER3, LAMA4, MOGAT3, AC009302.2, ZNHIT1, GPR85, CAMK2B, CFAP92, CTD-2651B20.4, ALDH16A1, PTGES, MTND1P10, WNT2B, KATNIP, STAG3L1, LCN15, SAG, PPEF2, NIPAL1, FBXO48, PHLPP2, SLCO1A2,
MAN2C1, ZNF99, SRARP, HDHD3, DMBT1L1, RP11-367E12.4, SLC9A4, CYP1A2, INTS3, RP11-382D8.5, KCNE4, TTPA, NUCLEOLINP1, TMBIM1, NWD1, PMCHL1, TINAGL1, ACD, GPR35, SLC2A11, STEEP1, RP11-617J18.1, ZNF532, SPIRE2, PDGFA,
SLC14A2, LRP2, RHD, FOXP4, METTL21A, CAMK1, RP11-462B18.1, MPV17, RAB42, PTPN14, AICDA, PLD5, PDE4C, HNF1B, STPG1, ARPIN, MOK, CSPG4P12, RP1-296G17.3, SYT16, NIFKP4, PABPC3, MRPS17P1, C2orf81, CREG2,
WNT9B, SIX4, SCRG1, RADIL, ZNF442, ARHGEF38, KLLN, GTF2IP7, KARS1P3, CTD-3105H18.14, VLDLR, ZYG11B, MARCKSL1P2, TBCAP3, STEAP2, OPRD1, GCNT3, GRHPR, DNAH2, RUNDC1, CENATAC, LRRC74B, FKRP, EXPH5, ERBB3,
LRRC19, RP1-34L19.1, IMPG2, ZNF799, USP54, ABC7-42418200C9.1, NBEAP1, ZNF835, STRIP2, CPEB1, ARFGEF3, KLK11, SCN1B, KANK2, TRIML2, TMC4, TTC22, CCR4, TBC1D7, EPHA1, SULT1B1, RP11-113I24.1, FAM131A, MRO, SLC39A5,
DPPA4, NRIP3, FRRS1L, PLA2R1, ZNF415, ZNF285, PUSL1, RP4-569D19.5, LDHBP1, SLC2A4, ZNF713, SGSM3, TYRO3, AC055733.1, ITPRIPL2, SDC3, FFAR4, INO80E, GRAMD4P3, PANO1, MSI1, ERC1, PPP1R15A, DNAJC28, RUNDC3A,
TXLNA, PLEKHD1, AGRN, TMEM17, RP11-334L9.1, FAM53C, FUT1, ENPP1, TMEM198B, HOGA1, ZNF90, ZKSCAN3, TMEM130, ST6GAL2, MASP2, MPV17L, PRLR, ATF3, NT5DC3, TPTE2P2, MC5R, STAG3L2, ATP1A2, SGK3, DNASE1L3,
KCTD19, SHISAL2A, RP11-451G4.2, STOML1, MPIG6B, AMD1P4, APOE, CFAP54, RP11-358L22.2, H2BC26, CICP27, GRM6, FABP2, RP11-15G8.1, ZNF707, PLA2G2C, TGM2, RP11-2I17.1, AC008565.1, VGLL3, WTAPP1, KLB, KIAA1328, TRMT9B, DCBLD1

Down-regulated or lower (250):
DDIT4, TMEM256, RALA, BUB3, TMED9, COPS9, NRAS, DPM1, COX7A2L, FYTTD1, MEAF6, ZNF511, FDX1, RPL8, ACTR8, IER3IP1, STARD7, GDI2, NDUFB1, ADISSP, GNAI3, C6orf47, TMEM9B, DIMT1, RAP1A,
CCDC28A, LZTFL1, PGRMC2, SEMA4D, RPL35, RPS27A, RNF220, ZCCHC10, NAA50, ZFYVE27, RPL18, RRM2B, ZNF287, CLTC, SGPP1, GLOD4, MOB1A, RNF166, SEL1L, RIMOC1, CENPB, GLUD1, PCMT1, COMMD2, CHMP5,
ADNP, RPS10, IL7R, SKIC8, SEC11A, COLGALT1, PSMB1, PRKAR1A, SLC25A5, ELMOD2, ZFP36L2, FCGRT, CTD-2287O16.1, ELK1, PPP4R3B, TSG101, FAM53B, EXOC2, RTCB, MED8, UBFD1, SDHB, RGPD1, TSFM, CIDEB,
ZNF146, TIGD7, NDUFS3, SEPTIN9, ACSL4, MAGEH1, EMP3, RDH14, SMIM26, SNAP47, NACA, TRMT6, CHPF2, ATP6V1E1, FBXO34, KCTD10, LRRC8D, ERH, EDC4, BDH2, TLNRD1, FBXO25, SELENOF, TYW3, RPS29,
ZNF24, CCNQ, TXNDC12, HMGCR, ERP44, PSMB3, TCEA1, LIPA, GM2A, UNC50, NDUFC2-KCTD14, SNRPD2, SIRT1, THAP11, PTP4A1, RPL30, SRP9, MRPL13, UBL4A, SNRNP70, STK16, PCGF5, PPCS, CCNH, PCBP1,
LSM2, UBE2B, CD59, GOLGA7, HSBP1, GLRX, RPS16, MRPS22, WWTR1, ATP6V0B, IFI27L2, HEXB, CBX8, ATP5F1D, STX10, ATP5PB, TOMM7, PPP1R35, SLC71A2, MRFAP1, SPTSSA, TGFBR2, SELENOT, RPN1, SH3BP5,
TOMM6, RP11-691N7.6, KGD4, JKAMP, CAB39, PSMD10, GSTO1, OCIAD1, NPC2, KIAA2013, SYNCRIP, ASCC1, MAZ, CTDSP2, AURKAIP1, PIM3, BID, LAMTOR3, RPL26, ZBTB18, ACSS1, EIF3K, SS18L2, ZNF775, ADIPOR1,
TMEM203, PPP6C, SLC9A6, TMX3, BZW1, TM9SF4, SP4, NAA20, PSMA1, IFNGR2, HADHB, KLF2, SNX3, ZNF664, RPL11, RWDD3, TSPAN3, ARG2, EEF1D, MYCBP, ATP6V1A, NDUFB3, DDX28, MAP2K1, PSMD11,
SGMS2, RWDD4, HMGB1P5, NDUFC1, CPSF7, ZDHHC7, RNF26, PIM1, ARCN1, SNRPB2, MARCHF7, CD302, GID8, TMEM248, DUSP12, PDCL, INSIG1, TRIM28, NIPSNAP2, MORF4L1, TRAPPC14, SPRYD3, UBE2D1, CEBPZ, ARL1,
PLSCR1, NDUFA5, RPLP2, AQR, RAB2A, CYTH1, RAP2A, VMP1, PDCD6IP, SREK1IP1, TRAFD1, POP4, RPS11, TMCO1, PSEN1, MRPL34, SFT2D1, DBI, SLC35A2, SUFU, IGFBP7, MAP2K4, GTF2IRD1P1, SUPT4H1, DENND6A

Set: 13 Tcrad-Myc Translocated T-All 8Tal1-Lmo2 GSE106699 1
Study: GSE106699
